# AB-09-PR28_10uM

Organism: Homo sapiens
Source: Harmonizome dataset NIBR DRUG-seq U2OS MoA Box Gene Expression Profiles
Set type: drug perturbation
Association: gene-drug perturbation associations by differential expression of gene following drug perturbation
Measurement: gene expression by RNA-seq

Dose=10uM, Tacrine, Acetylcholinesterase Inhibitors;Butyrylcholinesterase Inhibitors targeting ACHE, BCHE, CHRNE (Novartis, 1935)

Increased expression (31):
KISS1, HDAC5, RPS21, ITGB5, ATP6V0B, TGM2, ITPA, RPL35, TIMP1, MUC12, MYL6, CCT7, ABHD14B, ARPC1B, RPLP2, TNFRSF12A, MYL2, RPS11, RPS15, GUK1, MFGE8, RPS5, SELENOM, AMDHD2, ARPC4-TTLL3,
PHPT1, RPS19, RPL36, RPL18A, NONO, RHOC

Decreased expression (16):
S100A10 TMSB4X TPM1 KRT75 CLOCK OAZ1 SNX5 MTHFD2 RAN FTSJ1 SLC25A21 FSTL1 SLC25A32 LSM5 GNL3 RHOA

Link: https://pubchem.ncbi.nlm.nih.gov/compound/1935
